Organism: Homo sapiens
Source: PTMsigDB
Category: sites that change under a treatment, curated by PhosphoSitePlus

Proteins with sites that go down (6):
- AKT1 (AKT serine/threonine kinase 1): S473 down; PMID 17283152, 21339742, 27197158
- EGFR (epidermal growth factor receptor): Y1110 down; PMID 21339742, 22964224
- ERBB2 (erb-b2 receptor tyrosine kinase 2): Y1248 down; PMID 17283152, 16843263
- MAPK1 (mitogen-activated protein kinase 1): T185 down; Y187 down; PMID 17283152, 22964224
- MAPK3 (mitogen-activated protein kinase 3): T202 down; Y204 down; PMID 17283152, 22964224
- RPS6 (ribosomal protein S6): S235 down; S236 down; PMID 27197158, 22964224

Signature: LAPATINIB
